Organism: Homo sapiens
Source: Enrichr library LINCS L1000 Chem Pert
Set type: genes differentially expressed after treatment with a drug or compound
Resource: https://clue.io/

Up-regulated or higher (138):
ABHD2 ACOX1 ADCK2 ADSS2 AGER AKAP13 AKT1 AKTIP ALPG ALPL ANGPT2 AP1M2 AP3B1 APOA1 APOE APOOL ARHGAP19 ARHGAP22 ARHGAP33 ARHGAP35 ARHGEF6 ASB4 ATP5MJ ATXN2L BBIP1
BCKDHB CACNA1I CALU CAND1 CAPN10 CARMIL1 CBLB CDK10 CDKN2D CFAP298 COX7C CRAT CTAG2 CTRB2 DDAH1 DICER1 DMWD DNASE1L2 DNPH1 DTX2 DYRK2 ECEL1 EIF3J ELF4 EN1
EPS8 ERBIN ESR1 FAM234B GATD3 GYG1 GYG2 H1-10 HBB HFE HLF HLTF HNRNPA3 HNRNPH2 HTR5A HUNK HUS1 ID4 IDH3G IFNA16 IFNW1 IMPG1 IPO7 ITCH ITGA2B
ITGB3 JUN KCNA10 KCNJ3 KIF15 KIR3DL1 KLHL20 KLK13 KRT5 LDB3 LILRA2 LILRB3 LMX1B LOC145678 MLNR MPP3 MRPL24 NOX4 NOX5 NPAS1 NPAS2 NPBWR2 NR2F6 NR3C1 NR3C2
NR4A2 NRXN3 NTRK2 NUP214 OLFML2B PKLR PMP22 PMPCA PNLIPRP2 PPAN PPFIBP2 PPIA PPP1R12B PPP1R15A PRL PRUNE1 PTMA RAB3GAP2 RARB RETSAT RNF19B SASH3 SLC17A7 SLC66A2 ST3GAL6
TAF6 TBXA2R TCF12 TM4SF1 TNFRSF11B TPI1 UTP14A WDR59 WFDC8 WSB1 ZNF132 ZNF787 ZNHIT3

Down-regulated or lower (142):
SCP2, BAD, ICAM3, LRP10, HDAC6, AMACR, PSMD2, DNALI1, TBP, NUS1P3, DLG1, ARHGAP28, CDK14, SMIM8, CHMP6, PRDX6, CNOT4, C2CD2, PHGDH, CEP83, HFE, ADAMTS2, PPAT, GPR65, SKIC2,
MAP2K5, ABCG1, RNMT, DHRS9, DUSP22, CENPC, ASGR1, CHI3L1, HOOK1, FZD1, GRB10, JADE2, KLHL21, TOMM70, CDK6, PTK2B, ADH5, RECK, SMC1A, PRR7, CDK3, AIF1, PARP1, BABAM2, FBXL6,
ATXN7L1, ESRRA, CYP3A5, RPL37, FGFR2, ALDH9A1, FKBP4, NRF1, BNIP3L, IARS2, ASPH, AP5S1, METRN, CELF2, ICAM1, ADCY10, AURKA, ALMS1, ACKR5, HTR3B, GLUD2, CFAP410, CRB1, FAM117A, FAM53C,
ATP2C1, DDR1, CYLD, CD33, ATP9A, PLS1, CHM, BCAT2, C6orf120, AMPD3, HAND2, CTNND1, NPEPL1, FUBP3, GRN, CASP1, DNM1, ARHGAP44, HSPB7, DSCC1, DMPK, BEX4, CALML5, BFAR, EML3,
EVA1B, MNAT1, GZMB, HIKESHI, CCDC144A, CT62, DIAPH1, CYP4A11, SYNGR3, RAB3GAP1, CCT8, AUP1, HBS1L, SORBS3, FUBP1, BCR, ZNF586, TMCO1, DDX19A, CD81, HIF1AN, ENGASE, ERVMER34-1, RFX5, ACO1,
CASP6, VPS28, ATF4, BHLHE40, HECW1, ATP6V0C, CA12, DSG2, BUB1, IFNA2, MAMLD1, ANKRD12, KAT6A, HSPB1, OARD1, SLC25A14, CLCN7

Gene set: CPC014 ASC 24H-BRD-K19220233-10.0
